Organism: Homo sapiens
Source: Enrichr library Diabetes Perturbations GEO 2022
Set type: genes differentially expressed in disease samples or models against controls
Resource: https://appyters.maayanlab.cloud/#/Gene_Expression_T2D_Signatures

Down-regulated or lower (177):
AACS, ABCC12, ACTA2, ACTG2, ADAM7, ADGRG2, ADGRV1, ANKRD55, ANXA8, AQP8, ARHGAP10, ARHGAP36, ARHGEF16, ASPRV1, ASXL3, BEGAIN, BEX2, BHLHA15, BHLHA9, BHLHE40, BTBD8, CABP2, CALCB, CALML4, CARD14,
CAV1, CCDC112, CCL19, CCR3, CD63, CDH20, CEACAM18, CEBPE, CES5A, CFD, CHRNA1, CIB3, CIMAP2, COL9A2, CPT1B, CYP26C1, DDIT4, DEFB1, DNAH5, EDA2R, EFCAB3, EIF4E3, EPB41L1, EPHX3, ERICH5,
ESCO2, ESPN, F13A1, FA2H, FABP3, FABP5, FAM221A, FASN, FCRL5, FDPS, FFAR4, FLRT3, FMO3, FNDC8, FNIP2, FOSB, GAL3ST1, GALNT9, GCK, GCSAM, GHRHR, GLIS1, GPR179, GPR21, GPR75,
GSTA1, GSTM1, GSTM3, HCN3, HORMAD2, HSD17B6, IDI1, IFNK, IGF2BP2, IGF2BP3, IGSF1, IHH, IKZF2, IL4, INHBA, ISM2, KBTBD13, KLHDC7A, LGI1, LNX1, LRRC39, LRTM2, LY6D, MAB21L3, MAS1,
MC3R, MGST3, MOXD1, MPL, MSMO1, MST1R, MSX1, MTCL3, MVD, NAALADL1, NCMAP, NTF3, NUDT10, PBX4, PCDHGA11, PCDHGA6, PCP4L1, PCSK9, PCYOX1L, PDZK1IP1, PIF1, PIWIL2, PKLR, PKMYT1, PKP1,
PLCL1, POPDC3, POU3F1, PPP1R36, PPP1R3B, PSAT1, PTGDS, PTGES, PTGR1, QRFP, RASD1, RBP7, RGS16, RTN4RL2, RUFY4, SACK1A, SACK1D, SALL4, SDR16C5, SEMA3B, SEMA3G, SERPINA12, SERPINA7, SERPINB13, SETD7,
SGCD, SLC24A1, SLC35F1, SLC51B, SLC8A3, SMPD3, SORCS2, SQLE, ST6GALNAC5, STYX, SYNJ2, TBATA, TEKT2, TES, THRSP, TIPE3, TMEM117, TMPRSS5, TPPP3, TTBK1, TTC39A, UBTFL1, UCP3, VTCN1, WEE1,
XIRP1, ZC3H12B

Gene set: GSE89035 PBS-Gcgr-mAb BothGcgr+ + Mm Liver
Study: GSE89035
